# ST6GALNAC1

Organism: Homo sapiens
Source: Harmonizome dataset LINCS L1000 CMAP CRISPR Knockout Consensus Signatures
Set type: gene perturbation
Association: gene-gene associations by differential expression of gene A following perturbation of gene B
Measurement: gene expression by L1000 assay

ST6 (alpha-N-acetyl-neuraminyl-2,3-beta-galactosyl-1,3)-N-acetylgalactosaminide alpha-2,6-sialyltransferase 1. Glycosylation of proteins affects cell-cell interaction, interactions with the matrix, and the functions of intracellular molecules. ST6GALNAC1 transfers a sialic acid, N-acetylneuraminic acid (NeuAc), in an alpha-2,6 linkage to O-linked GalNAc residues. The cancer-associated sialyl-Tn (sTn) antigen is formed by ST6GALNAC1-catalyzed sialylation of GalNAc residues on mucins (Ikehara et al., 1999 [PubMed 10536037]; Sewell et al., 2006 [PubMed 16319059]).[supplied by OMIM, Mar 2008] (NCBI Entrez Gene Database, 55808)

Increased expression (250):
ZDHHC6, XIC, NVL, DNAJC12, CXCL13, CITED2, MAP7, GAPDH, POSTN, TOX3, KRT7, DSP, MBD1, VCAM1, SGCE, PEG10, SMPDL3A, AMIGO2, CA2, SLC1A1, HTRA1, CST1, CD69, CTSA, KRT8,
CCNG2, SLC38A1, SCGB1D2, TFRC, CST6, CXCL9, LXN, GULP1, GADD45A, LUM, GUSBP3, RGS13, SERPINB2, TFPI2, POLG2, VAMP8, DNMT3A, MIR22HG, NEAT1, NPIPB3, NPR3, CEMIP, ZNF281, GNAS, GREM1,
ATF3, HSPA1A, PSD3, GPNMB, PTK2B, ZNF573, PAPSS2, AHR, S100P, EREG, SUGCT, SMURF2, LITAF, VEGFA, ZNF83, DUSP10, RFTN1, DSTN, CD200, SLC38A2, PFKP, ARL8B, SCGB2A2, TOX, PLK2,
COL4A3, TIMM22, CTSD, CCNA2, ODC1, INHBA, SGK1, ASS1, PTP4A1, COL10A1, PAEP, BTF3P11, H2BC5, DNAJA1, UGGT2, NUAK1, SKAP2, MPC1, AOX1, ACTR2, ZNF331, ARNT2, THBS1, SULF1, SNAI2,
PPP1R15A, TES, ALDH8A1, EFHD1, FGFR1, INSM1, PLA2G4A, TUBB2A, PLAU, AKAP9, MCM2, LCK, PKD1P1, STK26, PCK1, COBLL1, TARP, BAMBI, ZBTB10, ZNF302, PBX3, MMP9, SATB2, GHITM, PIK3CA,
GOT1, PLCL1, PON3, ARHGAP29, DKK1, MAF, RASGRP3, LDHA, CDA, ZNF195, MAMLD1, H2AC6, CNIH4, ZNF721, PTGER4, LRRC15, SWAP70, RNF167, SCN3A, SPIB, MS4A1, MS4A12, LPAR1, KLHL24, RAD23B,
H1-2, ZNF160, DHRS2, CCDC68, GATA6, GUCY1A1, HNMT, YWHAQ, TSC22D1, PRKACB, ATP8B1, SLC39A8, CXCL10, ZNF43, ADAMDEC1, OAT, HAL, RGS16, BPHL, DDX3X, KLF6, GAS1, DAZAP2, GRB7, TMEM230,
THBS2, EIF6, S100A10, HGF, ANTXR1, SLC25A46, LPXN, ANK3, RAB32, MAP1LC3B, PTTG1IP, PLIN2, PCNX4, CTH, TREM1, DMTF1, ASPN, ANGPT1, S100A14, PLAGL1, MOSPD1, WASF1, EXT1, PTER, SC5D,
PREPL, KHDRBS3, PAWR, CTSK, ANKRD10, PDIA3, CYP24A1, CLDN7, RGS17, ALDH3A2, MPO, ALDH6A1, FOS, CD40, FABP5, LRRC1, WDR26, ST6GALNAC5, NPIPA1, MICAL2, PHLDA2, CHAC1, SCAF4, NAV2, PTPRM,
RPL10, SCGB2A1, TCL1A, NR4A2, RSRP1, CHGB, GJA1, PARM1, POLR2J4, RBM39, BLNK, LOXL2, PHYH, H1-0, RGS1, CTBP2, PLAAT3, OAZ3, RALA, GLOD4, CD9, IRS2, HSP90AA1, TAGLN2, PRSS3

Decreased expression (249):
RPS4Y1, CASP10, EIF1AY, SYNGR3, ALDH1A1, KDM5D, VWF, TCN1, CFD, CDH3, FGFR3, TFF3, PTP4A3, NEFH, USP7, PTPRN2, NES, ENO2, SYNM, SCGB1A1, TM9SF3, HBB, CD163, PLTP, SUB1,
CHRDL1, NTRK2, FABP4, KIF1B, MDK, GPC3, SPARCL1, SELENOP, CD93, SLPI, TNFSF10, IFI16, GSTP1, TGFBR2, NRIP3, AMDHD2, PTCH1, FAM107A, GIMAP4, HERC5, A2M, GYPC, OPHN1, NME4, SPARC,
TMT1A, SFRP1, DUOX2, DDX3Y, SORBS1, NID1, SERPINB3, MT1X, CARMIL1, TCTN2, VSIG4, CNOT4, TP63, CDC42EP4, DMD, SCD5, NELL2, NDNF, DNM1, FABP6, RNASE1, AQP1, PI3, LYZ, NIPSNAP2,
SPRR2B, RGS5, SCARA3, DSG3, CACNA2D2, BST2, TXNIP, ELK3, AK4, FCGRT, MX1, CX3CL1, TBCD, PDZK1IP1, KRT13, BIN1, LCN2, TSPAN14, LY6E, ALDH3A1, TK1, KLK11, PIP5K1B, MSLN, AKR1B10,
C1QB, BEX1, GIMAP5, DMBT1, SLA, OAS2, FLOT2, LSM5, ZNF217, CES1, MYH11, TNFRSF1B, TMEM204, SEC14L1, TNNC1, LAPTM4B, CFH, DLGAP5, MGP, CASP2, KIF20A, LYVE1, VBP1, CLCN3, PKP4,
OGFOD3, CH25H, PTPRZ1, MS4A6A, PTK2, ARHGEF12, HSDL2, TNS1, LMO3, ASXL2, LIPG, ITGA6, APOLD1, SIDT2, IL16, TEAD4, OLFM1, FASN, SHCBP1, NCAPH, COL18A1, PIR, ACKR1, WFDC2, MYO5C,
KLHL21, NRN1, ADCY3, AKR1C3, WFS1, LSM7, NFATC3, TECR, IFITM1, IRF2, SERPINB4, XK, CPVL, MS4A4A, DLK1, PRKDC, THBS4, CFI, CYP4B1, KRT15, FOLR2, STATH, FCER1G, SLC19A1, PRF1,
CLCA2, RBM38, CLU, LRP1, HOPX, STXBP6, HYOU1, HOMER1, DGAT1, AMPH, WNT5A, STAB1, MECOM, LRP8, MXRA7, CALML4, VSNL1, GAB2, RERE, SNX11, OASL, HMG20B, FBLN1, NMB, DYNC1I1,
TRIP13, LGR5, RHBDF2, LRRN3, TUBA4A, SV2C, PRR4, DPYSL3, TSPAN13, ARPP19, RASIP1, COQ8A, NETO2, IL13RA2, SOX17, DDHD2, TMPRSS11D, CEP55, KANK2, S100A9, KRT5, B4GALT5, MAGEA3, DGLUCY, PRB3,
CCNF, SLC25A11, CIT, CHST1, SPAG16, WDTC1, PLAGL2, LGALS3BP, ASH2L, ACTG2, FRG1, NIBAN1, ENTPD1, TMEM109, CD302, BIRC5, FANCI, SLCO2B1, CLDN5, STOM, RFC5, CST3, PRC1, LST1

Link: https://ncbi.nlm.nih.gov/gene/55808
